Organism: Homo sapiens
Source: Harmonizome dataset CM4AI KOLF21J CRISPRi Gene Perturbation Atlas
Set type: gene perturbation
Association: gene-gene perturbation associations by differential expression of gene A following perturbation of gene B
Measurement: gene expression by RNA-seq

Increased expression (207):
TEX101, ENTHD1, CELF3, PRICKLE4, CRB1, NDST4, HGD, BLK, IQCJ, UMOD, SERPINA10, LILRA6, RHOXF2, PRB2, FOXD1, HDC, ATP13A5, GRXCR1, P2RY4, TPBGL, TMPRSS11D, CCL4, FFAR4, SMIM5, TMEM121,
GNRHR, HLA-DRB5, IL2RB, BMP5, KISS1R, THSD1, PRDM1, F7, TRPV6, LYVE1, GDNF, SLC30A4, OPRL1, TNFSF18, TNFSF10, LYNX1, CA6, TRIM77, FGF3, CIMIP2A, CCN5, PHF24, GIPC3, RNF144B, OR2T8,
ASB11, TMPRSS6, TMPRSS3, ADRB1, SPATA46, WDR97, FAM240C, C17orf114, TMDD1, CD8B2, PEAK3, IQCN, CPHXL, SEPTIN12, H2BC3, PROZ, NHLH1, LSP1, C1QTNF8, C1QL2, UBL4B, CACNA1S, MSX2, SCN10A, ZSWIM2,
DAO, CDSN, XAGE2, XKR3, GCSAM, ARMCX5-GPRASP2, CCDC42, PRG4, ACE2, GPR83, TIMD4, TACR2, CCR6, SPINT4, VWA7, OTOP3, CDC20B, EDN3, OR56A4, KCNK3, CCL27, FBXO39, ALAS2, TIGIT, CMTM5,
NT5C1A, SLC6A20, BCL2L15, PSG5, PRSS54, AQP7, OTOP2, RGCC, P2RX2, P2RX1, MUC17, MRPL15, CBX8, TAF7L, CPA2, CPA3, C16orf78, CALHM1, CALHM3, C7orf33, CDH17, PRSS33, MAPK11, TECRL, TRPM2,
ESPNL, ZPBP, NNMT, SLX1A, CCDC70, MMP12, SRD5A2, GPR179, BHLHA15, GOLGA8R, ICAM2, CHST5, TRHR, OPTC, NAT16, TBC1D21, PSORS1C1, HMGB4, AMER2, LYPD5, SUN3, DEFB134, APOL1, SCN3A, NTSR1,
VSTM5, TMEM175, ZNF546, SPG21, WIPI1, C17orf75, YOD1, SETD1A, FBXL22, ACAD10, DRC11, GOSR2, ELP5, C17orf67, VSTM1, KANSL1L, ABCF3, EVA1B, MAST3, PPP4R3A, NDUFA1, RDX, NBPF19, NIPBL, BMP2K,
TELO2, PRKD1, EARS2, TAOK1, PFN2, ATXN3, GTF2H4, PTDSS1, INSL6, SH3TC2, MST1R, MSRB3, ZCCHC14, ADORA2A, SPPL2B, MICU3, ZNF785, LOC122455342, SKA1, CDK16, SAE1, SOBP, FBXL12, DEGS2, GFM2,
CXCL17, ELOVL6, SOCS7, HINT2, TSHZ3, SFI1, TRAF1

Decreased expression (129):
KIF1C-AS1 KCNE3 TFRC RET CACNB3 FOXO4 ZNF383 NPM2 CFAP73 USP51 SLC13A5 NACA TNFRSF10C ACSL3 STX16 HTR7 PSPN TCF25 ARRDC2 DUSP10 VSTM2A SPX FCRL5 OVCH2 LRRC63
PTGER2 RNF39 SPATS1 TNS4 PARP12 TBX15 OSGIN1 ERFE SLC22A25 PRDM7 FAM131C STARD6 SAMD15 MIA LDHAL6A PCDHB10 NTRK2 EDA GPR162 CX3CL1 NXPH3 MUC1 HORMAD1 SPAAR NLRP3
RNF224 AGXT2 GABRR1 SHBG SH2D4B CXCR4 EBF1 ALDH1L1 POPDC2 CFAP126 NTN5 ITGAM CLUL1 ACRBP WFDC13 GAS7 KAT2B H2AC12 CLDN18 IL18 GRHL2 LEMD3 DIS3L ZGPAT METAP1D
GPC4 MARCHF10 PLD6 PCP4L1 ETFBKMT MLLT3 IFI6 ERLEC1 AGMAT PRPF4 POLR3D ETV4 NUDT22 LAMP2 PITPNA CCDC127 H1-0 CNNM3 NXNL2 TMEM131L NXPH2 NIP7 RPRD2 DBN1 TCP1
TRIB1 CCDC33 MGARP TNFAIP6 OTOF GLIPR1L1 SV2A TRPV1 ZNF891 GSK3B FAM131B AKAP6 DDX18 CPNE7 PDE4B CWF19L1 LIPT2-AS1 HSPB8 CLP1 LSM5 PDGFB GLRA1 CANX ABHD17B EFNA4
HSD11B1L LRIG1 HMGB2 POU6F2

Set: PRM3
protamine 3 (NCBI Entrez Gene Database, 58531)
